Set: DGCR8 Cone photoreceptors Knockout GSE58498
Species: Mus musculus
Database: Enrichr library RNA-Seq Disease Gene and Drug Signatures from GEO
Study: GSE58498
Set type: genes differentially expressed between conditions of a GEO RNA-seq study
Resource: http://www.ncbi.nlm.nih.gov/geo/

Up-regulated or higher (498):
Garre1, Bltp1, Creb5, Aak1, Abca4, Abca5, Abhd2, Acly, Aco2, Acsl1, Acsl6, Actb, Actg1, Add1, Add2, Adgrv1, Adipor1, Aff1, Aff4, Ago2, Agpat3, Agpat5, Ahcyl1, Ahcyl2, Ahi1,
AI314180, Akap11, Akap5, Akap9, Akt3, Aldoa, Ampd2, Ank2, Ankhd1, Ankrd12, Ankrd17, Ankrd33b, Ap1b1, Apc, Aplp2, Arfgef1, Arl5a, Arl6ip1, Arrdc3, Atp11a, Atp13a3, Atp1a3, Atp1b2, Atp2a2, Atp2b1,
Atp5f1a, Atp5f1b, Atp6v1b2, Atp8a2, Baz2b, BC027072, Bcat1, Birc6, Bptf, Braf, Brwd1, Btg2, Bzw1, Cacna2d4, Cadm2, Calm1, Calm2, Calr, Camk2d, Camsap1, Camta1, Canx, Capn7, Cbx5, Ccdc136,
Ccdc186, Ccdc47, Cckbr, Cd46, Cdhr1, Cecr2, Cep170b, Cep290, Cep350, Cers4, Chd4, Chd7, Chd9, Chgb, Cit, Ckap5, Ckb, Clasp1, Clcn3, Clk1, Clock, Clstn1, Cltb, Cltc, Clu,
Cnot1, Cnot6, Cntn1, Cpe, Cpt1a, Crx, Csde1, Csnk1a1, Ctnnb1, Ctsb, Cul3, Cyfip2, Nopchap1, Dctn1, Ddb1, Ddx17, Ddx3x, Ddx5, Ddx6, Dgkd, Dicer1, Dlg4, Dmd, Dmtf1, Dmxl2,
Dnm1l, Dnmt3a, Dnttip2, Dpysl3, Dst, Dync1h1, Dynll1, Eef1a1, Eef2, Egflam, Eif3c, Eif4g2, Eif4g3, Eif5, Elovl4, Elovl6, Eml1, Eml5, Enah, Eno1, Epb41l2, Etnk1, Fam120a, Fam161a, Fam171b,
Fem1b, Fndc3a, Frmd4b, Fryl, Fyco1, Fzd10, G3bp2, Gabrb3, Gapdh, Gbf1, Gckr, Glo1, GM10715, GM10717, GM10718, GM10719, GM10721, GM10722, GM10800, GM10801, GM11168, Gm17131, Gm17132, Gm20716, GM21897,
Gm28437, Gm28438, Gm28661, Gm42669, Frmpd2, Gm7336, Gnat1, Gnb1, Gnb3, Gngt1, Gngt2, Gns, Golga4, Golgb1, Gpcpd1, Gprasp1, Gramd1b, Grina, Gsk3b, Gucy2e, H3f3a, H3f3b, Hcn1, Hectd1, Heg1,
Herc1, Herc2, Herc3, Hif1a, Hmgcr, Hmgcs1, Hmgn1, Hmgn2, Hnrnpa2b1, Hnrnpf, Hnrnpk, Hnrnpu, Hook3, Hp1bp3, Hsp90aa1, Hsp90ab1, Hsp90b1, Hspa4l, Hspa5, Hspa8, Huwe1, Icmt, Igf1r, Igsf3, Impdh1,
Impg1, Impg2, Jam2, Jmjd1c, Kcnab1, Kcnb1, Kcnma1, Kcnv2, Kdm5b, Kif13a, Kif1b, Kif21a, Kif21b, Kmt2a, Kmt2c, Kmt2d, Kmt2e, Kpna2, Ktn1, Lamp1, Lars2, Ldha, Lifr, Limch1, Lman1,
Lpgat1, Lrba, Lrit1, Lrrc17, Lrrc8b, Madd, Mak, Map1b, Map2, Mapk4, Mapk6, Matr3, Mbnl2, Mecp2, Med13, Med23, Mfge8, Mgarp, Mib1, Miga1, Mmachc, Mogat1, Morf4l1, Morf4l2, Mpp4,
mt-Atp6, mt-Atp8, mt-Co1, mt-Co2, mt-Co3, mt-Cytb, mt-Nd1, mt-Nd2, mt-Nd4, mt-Nd5, Mtdh, Mtmr6, Mtpn, Mycbp2, Mylk, Nap1l1, Nap1l5, Napb, Nbea, Nbr1, Ncam1, Ncapd2, Nckap1, Ncor1, Ndrg3,
Nedd4, Neurod1, Nin, Nipbl, Nktr, Nlk, Noct, Nptx1, Nrcam, Nsd1, Nsf, Nucks1, Nucleolin, Oga, Ogdh, Or2y7, Osbpl8, Otud7b, Oxct1, Pafah1b1, Pals2, Pank3, Pcdh15, Pclo, Pdc,
Pde4dip, Pde6a, Pde6b, Pdzd2, Peg3, Pfkfb2, Pgk1, Pgm2, Phip, Pign, Gpi1, Pik3ca, Pitpnm1, Pkm, Plcb4, Plec, Plekha1, Plekha8, Plekhb1, Pomt2, Ppp2r5a, Ppp3ca, Prepl, Prkacb, Prkar1a,
Prom1, Prpf8, Prph2, Prrc2c, Pten, Ptms, Purb, Rab3gap1, Ralgapa1, Ranbp2, Rasal2, Rasgrf2, Rbm25, Rbm39, Rbm5, Rbp3, Rdx, Rev3l, Rgs9, Rho, Riok3, Ro60, Rora, Rorb, Rp1,
Rp1l1, Rpgrip1, Rsrc2, Rufy3, Saxo6, Sbno1, Scarb1, Scg3, Selenot, Serinc1, Setd2, Setd5, Setd7, Sf3b1, Sgip1, Sh3glb1, Skil, Skp1, Slc12a5, Slc12a6, Slc16a6, Slc17a7, Slc1a2, Slc20a1, Slc24a1,
Slc24a2, Slc25a4, Slc31a1, Slc38a1, Slc38a3, Slc38a6, Slc4a7, Slc6a6, Slk, Smarca5, Smim13, Snap25, Snrnp200, Son, Sptan1, Sptb, Sptbn1, Srp54b, Srpk2, Srrm2, Ssb, Ssx2ip, St13, Stag2, Stn1,
Stom, Stx3, Stxbp5, Sv2a, Syne2, Syp, Syt1, Taf1, Taok1, Tax1bp1, Tbc1d8, Tc2n, Tet2, Tet3, Tln2, Tm9sf3, Tmem72, Tnks2, Tnpo1, Tnrc6a, Tnrc6b, Top2b, Tpd52, Tpr, Trip12,
Trrap, Ttyh1, Ttyh2, Tub, Tuba1a, Tulp1, U2surp, Ubb, Ubc, Ube2d3, Ube3a, Ubn2, Ubr3, Ubr5, Uhmk1, Unc13b, Unc80, Ush2a, Usp33, Usp34, Usp47, Usp9x, Utp14b, Vcp, Vezf1,
Vldlr, Vps13b, Vps37a, Vtn, Wdr1, Wdr17, Wdr6, Wnk1, Xpo1, Ybx1, Ybx3, Yme1l1, Ywhae, Ywhaz, Zdhhc2, Zdhhc5, Zfp654, Zkscan1, Zfp292, Zfp462, Zfp638, Zranb1, Zyg11b

Down-regulated or lower (499):
Cdc7, Sp6, Rs1, Erc1, Hspa12a, Pcmtd1, Rexo4, Slc25a5, Gnat2, Dnah7b, Ppa2, Mcfd2, GM13225, Gmppa, Cd300lf, Sfxn5, Ephx2, Atpsckmt, Prpsap2, GM17555, Uckl1, 1700048O20Rik, Rrp1b, Memo1, Acyp1,
Chd1l, Dnai4, Tlcd5, Osbpl3, Fitm2, Gm29617, Myo10, Gm6758, Ca8, Hsd3b2, Dnah9, Ppa1, Ppp1cc, Ypel5, Myt1, Slc30a9, Efcab12, Gm12507, Dus3l, Amy1, Ly6m, Maoa, Gm42927, Cnpy3, Scp2-ps2,
Tomm40l, Mtrnr2l7, Vps13a, Tasp1, Nme1, Fzd5, Rp2, Gm9517, Eno2, Ppp1ccb, Zxdc, Kalrn, Prim1, Megf9, Slc25a19, Hnrnph3, Pms1, Lgmn, Trub1, Pde6c, Gm9800, Ttll1, A930004D18Rik, Psmg1, Zfp37,
Pwwp3b, Zfas1, Rida, En2, Pdcl, Tcaf1, Kcnn1, Arid5b, Jag1, Stx5a, A930018M24Rik, Guk1, Ip6k2, Npl, Tmem141, Kash5, Gm44715, BB114814, Zfp488, Trip10, Sms-ps, Tead2, Olfm1, Gm42785, Prdm9,
Mrps14, Gm44060, Gm44845, St3gal5, Pnpla3, Lrtm1, Esx1, Rragb, Gm42878, Guca1b, Ppm1j, Nceh1, Tsnax, Slc6a18, Kifc2, Snx10, Smyd2, Cutal, Lynx1, AK010878, Cd59a, Cabp4, Arhgdib, Dhtkd1, Nedd9,
Pkig, Kcnab2, Crb1, Osgep, Nanog, RP23-281F13, Yes1, AC202135, Dpy19l3, Gas7, Bpnt1, Pdzph1, Chac2, GM42641, Tmsb10, A930033H14Rik, Ly75, Crxos, Arhgap12, Coq2, Kcnb2, Gm10052, A330044P14RIK, Samd13, Galnt13,
Cntd1, Rabep1, Pls3, Celf3, Adcy2, Pnrc1, Zfp992, Prnp, Smug1, Skint8, Amt, Coa5, Gm43941, Gm43540, Ptgis, Fbxw21, Tomm20, H2bc18, Shroom2, Glb1l2, Ralgapa2, Ephx1, Calu, Alms1, H2ac19,
Spred3, Pole4, Gm44984, Ldhb, Speg, Arr3, Rcn1, Dnaaf9, Ankrd26, Zfp277, Mocs2, Vopp1, Stxbp6, Spata6, Zfp593os, H4c4, Grk1, Kcne2, Sgtb, Cntf, Cds1, Mat2a, Eef1e1, Ccdc171, Klhdc1,
Zfp286, L2hgdh, Cdcp3, Rheb, Srsy, Rabepk, Ddb2, Gm9797, Tma16, Rims2, Lgi2, Sms, Rnd2, Insig2, Ezh2, Idh3a, Eif2ak2, Ranbp6, Slc16a1, AC182748, Zc2hc1c, Wdr5b, Itgav, Drc3, Kat6b,
Ccne2, Elk1, Fuca2, Lman1l, Nudt12, Nat9, Msh4, Fancl, Crat, Osbpl1a, Tsga10, Zfp300, Tmem167b, Dach1, Tyw3, A930003A15Rik, Nicn1, Fabp7, Cflar, Pbxip1, Gm43498, Mlst8, Abca1, 5730409E04Rik, Gm7887,
4921509O09Rik, Mettl28, Trim3, Rtkn2, Rab11fip5, Tnfaip8, Klhl33, Stat1, Uimc1, Zfp644, Las1l, Slco6c1, Enoph1, Tnfsf13, Zfp57, Pla2g5, Tsr2, Rtn4, Lrit2, Myo5c, Dtymk, Pvr, Dut, Gm6863, Trim17,
Dolpp1, Gm6563, Isoc2a, Harbi1, Ppm1n, Ctnna1, Pdlim5, Tceal8, Gm42718, Ccnc, Gtf2a2, Akr1e1, Hk2, Zfp998, Gm31663, Col7a1, Pkib, Abraxas1, Pinx1, Gigyf2, Sis, Eloc, Slc4a5, Gtf2h4, Triqk,
Paics, Zfp367, Cd37, Gm8956, Snx12, Cisd2, Rnpc3, S100a1, 4930447C04Rik, Zfp125, Jam3, Vegfa, Prdx2, Eif1ax, Eif1a, Fsaf1, Fam169a, AI597479, Ces2b, Runx2, Rd3l, Serhl, Gem, Fgfbp3, R3hcc1l, Gm13722,
Gm21292, Zdhhc21, Plcz1, Cpa6, Rab37, Gpr152, Pttg1, H2-D1, Eno1b, Gm45038, Cep112, H2ac25, Gm44578, Gm37515, Smim10l1, Amtn, Ccdc177, Lactb2, Tmem68, H2-Q4, Ptma, Cplx3, Wdr12, Nrep, Dgcr8,
Rab27b, Glp2r, Edem2, Mettl9, Mmp2, Acad9, Spef2, AU041133, Get1, Acss3, Luc7l3, Tex9, RP23-414I24, Ppp1r3c, Elfn2, Map4, Slc8a3, Plaat1, Tvp23b, Sprn, Glb1l3, Pacsin3, Bud23, Armc2, Camk2b,
Wscd2, mt-Nd3, Cry1, Dnajc12, Rab28, Fahd1, Iqgap2, Egf, Gm4792, Tafa3, Capza3, Fundc1, Sphkap, Tepsin, Tnfsf12, Lratd2, Tcf20, Tcea3, Nphs1, Gm6480, Pnpt1, Spopl, Fbxo27, Dtx4, Hmgn5,
Lrrc4, Mageh1, Kpna4, Adcy1, Strip2, Agtrap, Exosc2, Casp4, Gm37601, Sar1a, Gulo, Opn1sw, Mrpl11, Slc10a2, Lap3, Slc15a2, Slc9a5, Ralyl, Ccdc24, Caprin2, Mrpl45, Ikbip, Tcta, Arxes2, Eif4a2,
Hopx, Ctsz, Htatsf1, Rdh14, Ccdc141, Myrip, Slc9b2, GM10025, Akap7, Slc6a9, Nfil3, Alms1-ps2, Hs6st2, Steap2, Ier3ip1, Chrna7, Eif3b, Pcyox1, Zzz3, Mcf2, Sccpdh, Apela, Cep20, Mdp1, Map3k8,
Ankrd27, Prdm11, Rbmxl1, B3galt6, Tmt1a, Zfp783, Gm28533, Gm10557, Tmsb10b, Gm13517, E2f1, Cplx4, Ets2, 9330151L19Rik, Slamf1, Btc, Pxylp1, Degs1, Phkg1, Top1mt, Hilpda, Nt5c3b, Ddc, Nbn, Eaf2,
Tle3, Vmn1r58, Pno1, GM21962, Six6, Mpp7, Map6, Pyurf, Unc5d, Catspere2, Gdpd5, Ssbp4, Elmod1, Erdr1x, Gm28969, Spryd7, Asph, Gzmm, Gm20431, Gm4202, Pts, Fbxw4, Scarb2
